CPC017 HEPG2 6H-jak3 inhibitor ii-10.0
Homo sapiens, Enrichr library LINCS L1000 Chem Pert

Set type: genes differentially expressed after treatment with a drug or compound
Resource: https://clue.io/

Up-regulated or higher (52):
ABCG1, ACO2, ADCY2, ADH5, AHR, ALDH3A1, APBA1, APOE, ARIH1, ASRGL1, BMP10, C1orf35, C2CD5, CAB39, CD86, CDH3, CDHR1, CDKN1C, CEBPD, CEP72, CEP97, CNPPD1, CYP2W1, CYP51A1, DCAF11,
DCTN5, DLGAP4, DMWD, DRD2, DUSP7, EPOR, ERG, ERLIN1, GAR1, GREM2, HNRNPH2, HSD17B11, JUN, MAIP1, MYLK, NOL3, PAPPA2, RBM15B, REX1BD, RRP8, SLC14A2, SLC5A6, SNCA, TBC1D31, TMEM109,
UTP14A, ZNF862

Down-regulated or lower (26):
AKAP13, BATF, COPS7B, CTNNA1, DSG2, DUSP3, FTSJ1, GCLC, GJD2, HSPH1, IL13RA1, ISL1, LDAH, MELK, NPRL3, NRIP3, PDE4DIP, PHKA1, PPP1CA, PPP2R5D, SFRP1, SMYD3, TAF1D, TAPBPL, TBC1D1,
USP15
